Set: Betamethasone dipropionate_A549
Species: Homo sapiens
Database: Harmonizome dataset Tahoe Therapeutics Tahoe 100M Perturbation Atlas
Description: Betamethasone dipropionate perturbation in A549 cell line (Tahoe Therapeutics)
Set type: drug perturbation
Association: gene-drug perturbation associations by differential expression of gene following drug perturbation
Measurement: gene expression by RNA-seq

Increased expression (100):
- PDE4D (phosphodiesterase 4D)
- TBC1D8 (TBC1 domain family member 8)
- ARHGAP26 (Rho GTPase activating protein 26)
- MT1X (metallothionein 1X)
- TANC2 (tetratricopeptide repeat, ankyrin repeat and coiled-coil containing 2)
- ANXA1 (annexin A1)
- MCL1 (MCL1 apoptosis regulator, BCL2 family member)
- PTPRM (protein tyrosine phosphatase receptor type M)
- KYNU (kynureninase)
- AKAP13 (A-kinase anchoring protein 13)
- MED13L (mediator complex subunit 13L)
- KRT7 (keratin 7)
- MDM2 (MDM2 proto-oncogene)
- ABTB3 (ankyrin repeat and BTB domain containing 3)
- KRT8 (keratin 8)
- POTEF (POTE ankyrin domain family member F)
- THSD4 (thrombospondin type 1 domain containing 4)
- ACTN4 (actinin alpha 4)
- LPP (LIM domain containing preferred translocation partner in lipoma)
- ERRFI1 (ERBB receptor feedback inhibitor 1)
- BCL2L1 (BCL2 like 1)
- LAMB1 (laminin subunit beta 1)
- ABTB2 (ankyrin repeat and BTB domain containing 2)
- FKBP5 (FKBP prolyl isomerase 5)
- BABAM2 (BRISC and BRCA1 A complex member 2)
- PTPRJ (protein tyrosine phosphatase receptor type J)
- B4GALT1 (beta-1,4-galactosyltransferase 1)
- VMP1 (vacuole membrane protein 1)
- PALM2AKAP2 (PALM2 and AKAP2 fusion)
- EPAS1 (endothelial PAS domain protein 1)
- JAK1 (Janus kinase 1)
- BIRC3 (baculoviral IAP repeat containing 3)
- STOM (stomatin)
- DOCK5 (dedicator of cytokinesis 5)
- TGM2 (transglutaminase 2)
- PFKP (phosphofructokinase, platelet)
- SMYD3 (SET and MYND domain containing 3)
- NRCAM (neuronal cell adhesion molecule)
- AHNAK (AHNAK nucleoprotein)
- ANGPTL4 (angiopoietin like 4)
- HPCAL1 (hippocalcin like 1)
- DIP2C (DIP2 acetate--CoA ligase C (putative))
- GLIS3 (GLIS family zinc finger 3)
- RAB10 (RAB10, member RAS oncogene family)
- HSP90AA1 (heat shock protein 90 alpha family class A member 1)
- YWHAQ (tyrosine 3-monooxygenase/tryptophan 5-monooxygenase activation protein theta)
- PHLDB2 (pleckstrin homology like domain family B member 2)
- FOXP1 (forkhead box P1)
- FGD4 (FYVE, RhoGEF and PH domain containing 4)
- OSMR (oncostatin M receptor)
- PACSIN2 (protein kinase C and casein kinase substrate in neurons 2)
- ATF6 (activating transcription factor 6)
- ITSN2 (intersectin 2)
- IL6ST (interleukin 6 cytokine family signal transducer)
- POLR2A (RNA polymerase II subunit A)
- BICC1 (BicC family RNA binding protein 1)
- KRT81 (keratin 81)
- EEF2 (eukaryotic translation elongation factor 2)
- ABHD2 (abhydrolase domain containing 2, acylglycerol lipase)
- MTUS1 (microtubule associated scaffold protein 1)
- NFIA (nuclear factor I A)
- UBE2E1 (ubiquitin conjugating enzyme E2 E1)
- MAP4K4 (mitogen-activated protein kinase kinase kinase kinase 4)
- EXT1 (exostosin glycosyltransferase 1)
- BIRC6 (baculoviral IAP repeat containing 6)
- UBE2E2 (ubiquitin conjugating enzyme E2 E2)
- ASPH (aspartate beta-hydroxylase)
- XPO1 (exportin 1)
- ESYT2 (extended synaptotagmin 2)
- TMEM245 (transmembrane protein 245)
- HNRNPA2B1 (heterogeneous nuclear ribonucleoprotein A2/B1)
- PTPN12 (protein tyrosine phosphatase non-receptor type 12)
- TRIO (trio Rho guanine nucleotide exchange factor)
- RBM39 (RNA binding motif protein 39)
- PTPRN2 (protein tyrosine phosphatase receptor type N2)
- LDLRAD3 (low density lipoprotein receptor class A domain containing 3)
- HIF1A (hypoxia inducible factor 1 subunit alpha)
- EIF4A1 (eukaryotic translation initiation factor 4A1)
- TGFBR1 (transforming growth factor beta receptor 1)
- MYH9 (myosin heavy chain 9)
- SLC45A4 (solute carrier family 45 member 4)
- HERC1 (HECT and RLD domain containing E3 ubiquitin protein ligase family member 1)
- TBC1D5 (TBC1 domain family member 5)
- SLC39A14 (solute carrier family 39 member 14)
- LDHA (lactate dehydrogenase A)
- ITGAV (integrin subunit alpha V)
- KRT18 (keratin 18)
- WWOX (WW domain containing oxidoreductase)
- ADGRG6 (adhesion G protein-coupled receptor G6)
- GPC6 (glypican 6)
- NCOR2 (nuclear receptor corepressor 2)
- VCL (vinculin)
- GPHN (gephyrin)
- NCOA1 (nuclear receptor coactivator 1)
- EGR1 (early growth response 1)
- CFLAR (CASP8 and FADD like apoptosis regulator)
- KLHL5 (kelch like family member 5)
- GNAQ (G protein subunit alpha q)
- SGMS1 (sphingomyelin synthase 1)
- ABCC2 (ATP binding cassette subfamily C member 2)

Decreased expression (100):
TMSB10 FTL IGFBP3 PTMA MT2A SERPINE1 ERO1A USP3 TOP2A NDRG1 VIM KCTD9 SPAG9 GAPDH HSP90B1 IGFBP4 ITGB1 GRB10 HSPA5 TPT1 ENO1 RPS19 MKI67 NAP1L1 PGK1
FAM107B HELZ GOLGA4 ECT2 UBR5 AKR1B1 AKT3 PTGS2 FAM13A PTBP3 CANX RPL37A TKT PARD3 PDE10A RPL18 ATP1B1 ARID4B NEDD4L PFN1 HSP90AB1 BHLHE40 RPL26 GPRC5A QKI
FBL P4HB ARL5B CD44 RAI14 RIN2 HMGA1 STC1 SETD5 FMNL2 RBPJ RASA2 RPS27 RAB6A RICTOR H1-0 RPL31 RAI1 UACA DENND1A RPS8 CCL5 PTPRF MORF4L2 FLNB
S100A6 NGLY1 KDM3A RPS14 NFAT5 TRA2A YWHAE WDR45B EGFR COXFA4L3 CDC27 MAP2K1 KMT2E RPS3 KIRREL3 RPL35A PJA2 SERPINB1 MYO10 ARL6IP1 ATP13A3 LAMB3 RNF24 GNPDA1 LGALS1
